Organism: Homo sapiens
Source: Enrichr library LINCS L1000 Chem Pert
Set type: genes differentially expressed after treatment with a drug or compound
Resource: https://clue.io/

Up-regulated or higher (29):
- ABL1 (ABL proto-oncogene 1, non-receptor tyrosine kinase)
- ALMS1 (ALMS1 centrosome and basal body associated protein)
- ALPG (alkaline phosphatase, germ cell)
- ARHGAP28 (Rho GTPase activating protein 28)
- ATP2B1 (ATPase plasma membrane Ca2+ transporting 1)
- BATF (basic leucine zipper ATF-like transcription factor)
- CA12 (carbonic anhydrase 12)
- CAPN9 (calpain 9)
- CBFA2T2 (CBFA2/RUNX1 partner transcriptional co-repressor 2)
- CCND1 (cyclin D1)
- CCR9 (C-C motif chemokine receptor 9)
- CDC40 (cell division cycle 40)
- CFAP45 (cilia and flagella associated protein 45)
- CLCN7 (Cl-/H+ antiporter 7)
- CLPX (caseinolytic mitochondrial matrix peptidase chaperone subunit X)
- CLTA (clathrin light chain A)
- CRAT (carnitine O-acetyltransferase)
- CRISP1 (cysteine rich secretory protein 1)
- DNAH3 (dynein axonemal heavy chain 3)
- DSG2 (desmoglein 2)
- FRMPD1 (FERM and PDZ domain containing 1)
- ITGA8 (integrin subunit alpha 8)
- ITGB1BP2 (integrin subunit beta 1 binding protein 2)
- MAP7D1 (MAP7 domain containing 1)
- NAXD (NAD(P)HX dehydratase)
- NOLC1 (nucleolar and coiled-body phosphoprotein 1)
- NOTCH1 (notch receptor 1)
- PARD3 (par-3 family cell polarity regulator)
- RETREG2 (reticulophagy regulator family member 2)

Down-regulated or lower (9):
ATP5MG DPF2 PCLAF CPNE6 G3BP2 CPOX CDHR1 ASMT SNHG20

Gene list: CPC003 PC3 24H-ay 9944-10.0
